# isocarboxazid-3684

Organism: Homo sapiens
Source: Harmonizome dataset CMAP Signatures of Differentially Expressed Genes for Small Molecules
Set type: small molecule perturbation
Association: gene-small molecule associations by differential expression of gene following small molecule perturbation
Measurement: gene expression by microarray

Increased expression (99):
- ACVR1B (activin A receptor type 1B)
- ANP32A (acidic nuclear phosphoprotein 32 family member A)
- ANXA10 (annexin A10)
- AP2B1 (adaptor related protein complex 2 subunit beta 1)
- APOM (apolipoprotein M)
- ARID4B (AT-rich interaction domain 4B)
- ARSA (arylsulfatase A)
- ATP1A3 (ATPase Na+/K+ transporting subunit alpha 3)
- ATP8A2 (ATPase phospholipid transporting 8A2)
- ATXN2L (ataxin 2 like)
- BAX (BCL2 associated X, apoptosis regulator)
- BORCS6 (BLOC-1 related complex subunit 6)
- BRF1 (BRF1 general transcription factor IIIB subunit)
- CAMKV (CaM kinase like vesicle associated)
- CBLC (Cbl proto-oncogene C)
- CD58 (CD58 molecule)
- CEACAM3 (CEA cell adhesion molecule 3)
- CNGB3 (cyclic nucleotide gated channel subunit beta 3)
- COL14A1 (collagen type XIV alpha 1 chain)
- CRTC1 (CREB regulated transcription coactivator 1)
- CST7 (cystatin F)
- CTNND2 (catenin delta 2)
- CYP3A5 (cytochrome P450 family 3 subfamily A member 5)
- DST (dystonin)
- ECE1 (endothelin converting enzyme 1)
- EGR1 (early growth response 1)
- EMSY (EMSY transcriptional repressor, BRCA2 interacting)
- ESR1 (estrogen receptor 1)
- FAXDC2 (fatty acid hydroxylase domain containing 2)
- FBXO11 (F-box protein 11)
- FCF1 (FCF1 rRNA-processing protein)
- FGF16 (fibroblast growth factor 16)
- FNDC4 (fibronectin type III domain containing 4)
- FRY (FRY microtubule binding protein)
- FRZB (frizzled related protein)
- GAB1 (GRB2 associated binding protein 1)
- GAS7 (growth arrest specific 7)
- GRK3 (G protein-coupled receptor kinase 3)
- H1-3 (H1.3 linker histone, cluster member)
- H2AC4 (H2A clustered histone 4)
- HAAO (3-hydroxyanthranilate 3,4-dioxygenase)
- HCFC1 (host cell factor C1)
- HIRA (histone cell cycle regulator)
- HSPA6 (heat shock protein family A (Hsp70) member 6)
- INKA2 (inka box actin regulator 2)
- IRF4 (interferon regulatory factor 4)
- JPT2 (Jupiter microtubule associated homolog 2)
- KANK3 (KN motif and ankyrin repeat domains 3)
- KIAA1654
- KIFC1 (kinesin family member C1)
- KLHL28 (kelch like family member 28)
- LMNB1 (lamin B1)
- LY6D (lymphocyte antigen 6 family member D)
- MINDY2 (MINDY lysine 48 deubiquitinase 2)
- MYCL (MYCL proto-oncogene, bHLH transcription factor)
- N4BP1 (NEDD4 binding protein 1)
- NPM3 (nucleophosmin/nucleoplasmin 3)
- NTNG1 (netrin G1)
- ODAD2 (outer dynein arm docking complex subunit 2)
- OR2B6 (olfactory receptor family 2 subfamily B member 6)
- PAOX (polyamine oxidase)
- PECAM1 (platelet and endothelial cell adhesion molecule 1)
- PGM5 (phosphoglucomutase 5)
- PIP5K1A (phosphatidylinositol-4-phosphate 5-kinase type 1 alpha)
- POU5F1B (POU class 5 homeobox 1B)
- PPP3R1 (protein phosphatase 3 regulatory subunit B, alpha)
- PRKCE (protein kinase C epsilon)
- PSG4 (pregnancy specific beta-1-glycoprotein 4)
- RAD23B (RAD23 nucleotide excision repair protein B)
- RGS4 (regulator of G protein signaling 4)
- RND1 (Rho family GTPase 1)
- RRP12 (ribosomal RNA processing 12 homolog)
- SIX3 (SIX homeobox 3)
- SLAMF7 (SLAM family member 7)
- SLC15A2 (solute carrier family 15 member 2)
- SLC5A2 (solute carrier family 5 member 2)
- SLC7A9 (solute carrier family 7 member 9)
- SOX15 (SRY-box transcription factor 15)
- SPHK2 (sphingosine kinase 2)
- SPTBN1 (spectrin beta, non-erythrocytic 1)
- STARD8 (StAR related lipid transfer domain containing 8)
- STK16 (serine/threonine kinase 16)
- SYT2 (synaptotagmin 2)
- TAF15 (TATA-box binding protein associated factor 15)
- TAT (tyrosine aminotransferase)
- TCF3 (transcription factor 3)
- TET3 (tet methylcytosine dioxygenase 3)
- THRB (thyroid hormone receptor beta)
- THTPA (thiamine triphosphatase)
- TM4SF4 (transmembrane 4 L six family member 4)
- TNFRSF25 (TNF receptor superfamily member 25)
- TTC12 (tetratricopeptide repeat domain 12)
- TTLL3 (tubulin tyrosine ligase like 3)
- UCHL1 (ubiquitin C-terminal hydrolase L1)
- VPS50 (VPS50 subunit of EARP/GARPII complex)
- ZFYVE9 (zinc finger FYVE-type containing 9)
- ZNF140 (zinc finger protein 140)
- ZNF362 (zinc finger protein 362)
- ZXDB (zinc finger X-linked duplicated B)

Decreased expression (98):
- CCDC9 (coiled-coil domain containing 9)
- PLPPR1 (phospholipid phosphatase related 1)
- RNF126P1 (ring finger protein 126 pseudogene 1)
- ZNF639 (zinc finger protein 639)
- FBXL2 (F-box and leucine rich repeat protein 2)
- UNC93B1 (unc-93B1 regulator of TLR signaling)
- VLDLR (very low density lipoprotein receptor)
- ASPSCR1 (ASPSCR1 tether for SLC2A4, UBX domain containing)
- MAP3K7CL (MAP3K7 C-terminal like)
- PCYT2 (phosphate cytidylyltransferase 2, ethanolamine)
- TIGD6 (tigger transposable element derived 6)
- HSD17B1 (hydroxysteroid 17-beta dehydrogenase 1)
- ARSB (arylsulfatase B)
- RABL6 (RAB, member RAS oncogene family like 6)
- MRAS (muscle RAS oncogene homolog)
- TESPA1 (thymocyte expressed, positive selection associated 1)
- MAL (mal, T cell differentiation protein (MAL blood group))
- PTK6 (protein tyrosine kinase 6)
- ABHD8 (abhydrolase domain containing 8)
- SESN1 (sestrin 1)
- DBF4B (DBF4B-CDC7 kinase regulatory subunit)
- GBP2 (guanylate binding protein 2)
- CBS (cystathionine beta-synthase)
- COPG2IT1 (COPG2 imprinted transcript 1)
- TUBA4B (tubulin alpha 4b)
- ZCWPW1 (zinc finger CW-type and PWWP domain containing 1)
- PAQR5 (progestin and adipoQ receptor family member 5)
- OSMR (oncostatin M receptor)
- HOXC11 (homeobox C11)
- ZNF667 (zinc finger protein 667)
- FBXL7 (F-box and leucine rich repeat protein 7)
- PCDH17 (protocadherin 17)
- ARHGEF1 (Rho guanine nucleotide exchange factor 1)
- SLC9A2 (solute carrier family 9 member A2)
- BEND5 (BEN domain containing 5)
- DTX2 (deltex E3 ubiquitin ligase 2)
- MICOS10P1 (MICOS10 pseudogene 1)
- MNX1 (motor neuron and pancreas homeobox 1)
- H2AJ (H2A.J histone)
- KCNMB3 (potassium calcium-activated channel subfamily M regulatory beta subunit 3)
- GPR3 (G protein-coupled receptor 3)
- H3C11 (H3 clustered histone 11)
- YOD1 (YOD1 deubiquitinase)
- PRF1 (perforin 1)
- CLN6 (CLN6 transmembrane ER protein)
- POLL (DNA polymerase lambda)
- CALCOCO1 (calcium binding and coiled-coil domain 1)
- SLC16A6 (solute carrier family 16 member 6)
- KIFC3 (kinesin family member C3)
- GABRA2 (gamma-aminobutyric acid type A receptor subunit alpha2)
- CORO1A (coronin 1A)
- ZNF529 (zinc finger protein 529)
- ABCC2 (ATP binding cassette subfamily C member 2)
- ALPK1 (alpha kinase 1)
- CDON (cell adhesion associated, oncogene regulated)
- NIPAL2 (NIPA like domain containing 2)
- AIRE (autoimmune regulator)
- RSPH14 (radial spoke head 14 homolog)
- STEAP4 (STEAP4 metalloreductase)
- REM1 (RRAD and GEM like GTPase 1)
- ZNF76 (zinc finger protein 76)
- CCDC71 (coiled-coil domain containing 71)
- SETD1A (SET domain containing 1A, histone lysine methyltransferase)
- KMT5A (lysine methyltransferase 5A)
- CCP110 (centriolar coiled-coil protein 110)
- SLC3A1 (solute carrier family 3 member 1)
- CPNE7 (copine 7)
- LOC202181
- KDM8 (lysine demethylase 8 (putative))
- LEFTY1 (left-right determination factor 1)
- PCOTH (prostate and testis expressed opposite C1QTNF9B and MIPEP)
- SLC46A3 (solute carrier family 46 member 3)
- PREX2 (phosphatidylinositol-3,4,5-trisphosphate dependent Rac exchange factor 2)
- APOBEC2 (apolipoprotein B mRNA editing enzyme catalytic subunit 2)
- ASPHD1 (aspartate beta-hydroxylase domain containing 1)
- SSTR5 (somatostatin receptor 5)
- P2RY6 (pyrimidinergic receptor P2Y6)
- ARRB2 (arrestin beta 2)
- CLTCL1 (clathrin heavy chain like 1)
- XYLT2 (xylosyltransferase 2)
- ATXN2 (ataxin 2)
- IFI6 (interferon alpha inducible protein 6)
- NAALAD2 (N-acetylated alpha-linked acidic dipeptidase 2)
- PCDHA9 (protocadherin alpha 9)
- FRS3 (fibroblast growth factor receptor substrate 3)
- PRB3 (proline rich protein BstNI subfamily 3)
- PAX9 (paired box 9)
- ELSPBP1 (epididymal sperm binding protein 1)
- TRPV1 (transient receptor potential cation channel subfamily V member 1)
- C14orf93 (chromosome 14 open reading frame 93)
- VASH1 (vasohibin 1)
- LRRC61 (leucine rich repeat containing 61)
- PIAS3 (protein inhibitor of activated STAT 3)
- TAF4B (TATA-box binding protein associated factor 4b)
- CYP17A1 (cytochrome P450 family 17 subfamily A member 1)
- ZNF516 (zinc finger protein 516)
- PIGZ (phosphatidylinositol glycan anchor biosynthesis class Z (Gwada blood group))
- PLD3 (phospholipase D family member 3)
